Organism: Mus musculus
Source: Enrichr library RNAseq Automatic GEO Signatures Mouse
Set type: genes differentially expressed between conditions of a GEO RNA-seq study

Up-regulated or higher (250):
4930438A08Rik, 9830107B12RIK, Abca13, Acp5, Adamdec1, Add2, Adpgk, Adrb2, Aldh3b1, Alg3, Alg8, Alpl, Ankle1, Ankrd22, Ano10, Anxa1, Aoah, Apobr, Arhgap27, Art4, Atp1a3, Rad54l, Aunip, Aurka, Aurkb,
BC030867, BC064078, Birc5, Btla, Bub1, Bub1b, C2cd4a, Camp, Card10, Cars1, Ccna2, Ccnb2, Ccne1, Ccnf, Cd177, Cd300c, Cd79b, Cdc45, Cdc6, Cdc7, Cdca2, Cdca3, Cdca8, Ceacam1, Ceacam10,
Cebpe, Chaf1a, Chi3l1, Chit1, Chtf18, Cks1b, Clcf1, Cldn1, Clec4a2, Clec4b2, Clec9a, Clock, Col17a1, Coxfa4l3, Cp, Cyp27a1, Cyp4f16, Degs2, Depdc7, Derl3, Dhfr, Dmc1, Dram1, E2f2, Eif4a-ps4,
Eme1, Evl, Fads3, Fcnb, Fcrl1, Fdps, Foxd4, Foxm1, Fpr2, G6pdx, Galnt3, Gca, Gins1, Gm10053, Gm21370, Gm43564, GM43738, Gm6158, Gmnn, Gpr18, Gpr84, Gsr, H2ac19, Hck, Hirip3,
Hmgn2, Hsd11b1, Icos, Ifi30, Ifitm6, Ifrd2, Igf2r, Ighm, Ighv1-36, Ighv1-42, Ighv1-58, Ighv5-9, Igkc, Igkv3-10, Igkv3-5, Igkv4-91, Igsf6, Il27, Incenp, Inpp5j, Irf8, Itgb2l, Jchain, Kcnj2, Kif15,
Kif18b, Kif20a, Kif22, Kif2c, Kif4, Kifc1, Kifc5b, Klrd1, Knstrn, Kpna2rt, Lcn2, Lin28a, Lipa, Lrrk2, Lsp1, Ltf, Ly6g, Ly75, Map3k19, Map3k9, Mapk13, Mcemp1, Megf9, Met, Mmp25,
Mras, Ms4a6c, Mtfr2, Myo19, Mzb1, Ncapd2, Ncf1, Ndc1, Neil3, Ngp, Nherf4, Notch1, Nxpe1-ps, Olfm4, Olfml2b, Orm1, Padi4, Parpbp, Pclaf, Pcyox1l, Pdia6, Pecam1, Pgd, Pglyrp1, Pidd1,
Pif1, Pilra, Pilrb1, Pilrb2, Pknox2, Pld4, Plk1, Poc1a, Pou2f2, Ppa1, Ppp5c, Pram1, Prc1, Prdx4, Prg2, Prim1, Prss8, Pstpip1, Ptger2, Rad51ap1, Rad54b, Rasa4, Rcc1, Rflnb, Rgs3,
Rhou, Ryr1, S100a8, S100a9, Scarb1, Septin5, Serinc5, Sh2d1b1, Siglece, Siglech, Slamf9, Slc4a8, Slc8b1, Slco4c1, Slpi, Snrk, Spag5, Spc24, Spc25, Stk39, Stmn1, Tacc3, Tbkbp1, Tcf19, Tex15,
Tgm2, Tifa, Tifab, Tm6sf1, Tmem109, Tnfrsf1a, Tnfsf13, Tnfsf13b, Top2a, Tpx2, Treml4, Treml6, Trim10, Trpm2, Tshr, Ttk, Ube2c, Uhrf1, Unc93b1, Vav3, Vmn2r26, Vsir, Wfdc21, Zfp692, Zfp819

Down-regulated or lower (250):
1810010H24Rik, Abca1, Abca2, Abca5, Abhd15, Abhd2, Acsbg1, Adgre5, Adi1, Adk, Adora2a, Aff4, Ago2, Ahdc1, Akr1c12, Aldh5a1, Als2, Amy2-ps1, Ano3, Anxa11, Appl1, Arnt2, Arvcf, Atp6v0d2, Atp8a2,
Avil, Bmp4, Cables1, Calcoco1, Camk2n1, Cpb1, Card14, Carmil1, Cbx7, Ccl8, Ccni, Cd63, Cd82, Cdk18, Chst1, Chst15, Cited4, Clec2h, Clip2, Cma1, Cma2, Col15a1, Comt, Creb3l1, Crebbp,
Crebl2, Crebrf, Creg1, Crlf2, Cul9, Cxcr4, Cyb5a, Cybrd1, Cyfip2, Cyp11a1, Cyp2d22, Ddit4, Dennd4a, Hrh2, Dnajb13, Dpysl2, Dtx4, Edem3, Elk4, Entrep3, Epc2, Erg, Espn, Eva1c, Fam163a,
Fam178b, Fam234b, Fbxl20, Fn3k, Foxp1, Foxred2, Frmd4a, Ganc, Gdf11, Glul, Gm15280, GM17571, Gm29479, Gm7061, Gm7334, Gm8818, Gm973, Gnaz, Gng12, Gns, Grm6, H1f2, Havcr2, Hdac5, Hdc,
Hs6st2, Htr5b, Ids, Il4, Impact, Inpp4b, Inpp5d, Inpp5k, Irf2bpl, Itga2b, Itm2c, Itpr2, Itpr3, Ivns1abp, Jade2, Junb, Kat6b, Kazald1, Kcns1, Kdm4b, Khnyn, Kif5c, Kit, Klhl21, Klhl24,
Lgals8, Lilrb4a, Lilrb4b, Mapre2, Marchf8, Med12l, Mical1, Micall1, Mink1, Mllt3, Mlph, Mmp27, Mroh1, Muc13, Muc15, Mug1, Mylip, N4bp2, Nav2, Nbeal2, Ncoa4, Ndrg1, Ndst2, Nhsl3, Niban1,
Nipal3, Nol3, Npl, Nrbp2, Nub1, Nynrin, Ocrl, Oit3, Or10j2, Pacs1, Pagr1b, Papss2, Parp4, Patz1, Pcnx4, Pdzk1ip1, Per1, Phf1, Pik3ip1, Plcg1, Plec, Plxdc2, Pnpla7, Poln, Pou6f1,
Prkacb, Prkca, Prokr1, Prxl2a, Ptms, Rab27b, Rab38, Ranbp3l, Reep5, Rell1, Rnf125, Rnf166, Rnf180, Rnf43, RP24-560O24.2, Rsph9, Runx2, Sack1h, Saraf, Sbspon, Sec24d, Sema5a, Sgms1, Sipa1l1, Slc24a3,
Slc25a25, Slc4a4, Lat2, Slc7a8, Snx29, Src, Stard13, Stim1, Stk17b, Stpg1, Stx3, Sucnr1, Sugct, Tbc1d30, Tcp11l2, Tdrd5, Tecpr1, Teddm2, Tef, Tespa1, Tmem123, Tmem158, Tmem9, Tmprss7, Tmt1a, Tnfsf10,
Tpd52l1, Tpsg1, Trp53bp2, Tsc22d3, Ttc39a, Tubb2a, Tubb2b, Usp20, Usp48, Vat1, Vmn1r-ps128, Wdtc1, Zbtb38, Zcchc10, Zfp1001, Zfp24, Zfp36l1, Zfp36l2, Zfp442, Zfp704, Zfyve1, Zfyve27, Zrsr2-ps1, Zscan2

Set: Gata2 Aggressive Cbfb-Myh11 Knockin GSE130343 1
Study: GSE130343
